Organism: Mus musculus
Source: Enrichr library RNAseq Automatic GEO Signatures Mouse
Set type: genes differentially expressed between conditions of a GEO RNA-seq study

Up-regulated or higher (250):
1600029O15Rik, 6820431F20Rik, Aatf, Abhd18, Acbd5, Ahsa2, Aldh1a3, Alkbh8, Ammecr1, Ap1ar, Arglu1, Arid4b, Atf7ip, Atp6-ps, Atrx, AU019823, AW822252, Bace1, Baz2b, Bbx, BC030336, BC106179, Bcap29, Bclaf3, Bicd1,
Bms1, Bptf, C1galt1, C730034F03Rik, Caap1, Cacna2d4, Ccdc171, Ccdc174, Ccdc6, Ccdc62, Ccdc88a, Cd2ap, Cdk5rap2, Cenpe, Cep135, Cep162, Cep290, Cep83, Cfap210, Cgn, CH25-588N10.2, Chpt1, Chrna1, Cmah, Cnot4,
Cntrl, Csmd3, Ctf2, Cttnbp2nl, Cwf19l2, Ddi2, Ddx46, Dennd5b, Dnajb4, Dnajc1, Dnajc21, Dnm1l, Dusp23, Enah, Epha5, Esf1, Eva1c, Fam111a, Fam169a, Fam193a, Fip1l1, Fn1, Fnbp4, Frg1, Fxr1,
Gcc2, Gje1, Gm10033, Gm10259, Gm10557, Gm11225, GM13225, Gm14681, Gm15515, Gm15542, Gm17655, GM20678, Gm20768, Gm20939, Gm21092, Gm28437, Gm28438, Gm28661, Gm29216, Gm29666, Gm38393, Gm4924, Gm5898, Gm6483, Gm8494,
Gnat1, Golga4, Golim4, Golm2, Gxylt1, Hdac2, Hmcn1, Hmmr, Hnrnpd, Hnrnpdl, Hnrnph1, Hnrnpm, Hnrnpu, Iqcb1, Klhl9, Kmt5a, Kri1, Ktn1, Larp7, Lcorl, Leo1, Lrrc39, Luc7l2, Luc7l3, Lyar,
Matr3, Mc1r, Mia2, Mia3, Mpp3, Mrps15, mt-Atp6, mt-Atp8, mt-Co1, mt-Co2, mt-Co3, mt-Cytb, mt-Nd1, mt-Nd2, mt-Nd3, mt-Nd4, mt-Nd4l, mt-Nd6, Mtrnr2l7, Naf1, Nedd4, Nemf, Nkap, Nktr, Nono,
Nop14, Nsrp1, Nucb2, Odf2l, Pbld2, Pecam1, Phex, Phf20l1, Phip, Pibf1, Pinx1, Ppig, Ppp1r12a, Prdm9, Prpf38b, Prpf39, Pum3, Pura, Pwwp2a, Rab10, Rad50, Rbbp6, Rbm26, Rbm27, Rbm28,
Rbm34, Rbm39, Rep15, Sag, Rock2, Rpl5, Rsbn1l, Rsf1, Rsrc2, Samd15, Senp6, Septin7, Serbp1, Wbp4, Sfpq, Sfr1, Slc13a4, Slc39a5, Slc4a1ap, Slit2, Sltm, Smarca5, Smc1a, Smc4, Smc5,
Smim10l1, Snhg11, Snrnp48, Son, Ssb, Styx-ps, Syap1, Synb, Tagap1, Tcerg1, Thoc2, Thrap3, Timm44, Tpm3, Tpm3-rs7, Tpr, Trim6, Trip11, Trmt10c, Ttc14, Ttyh1, Tulp1, U2surp, Ube2q2, Ube3a,
Unc13d, Upf3a, Usp8, Utp14b, Utp3, Uvssa, Vmn1r61, Xpa, Ybx1, Ylpm1, Yod1, Zcrb1, Zfp1007, Zfp292, Zfp457, Zfp52, Zfp605, Zfp81, Zfp84, Zfp933, Zfp97, Zfp994, Zranb1, Zranb2, Zscan26

Down-regulated or lower (250):
Scap BC004004 Polr2j Rgs19 Ormdl3 Gm19587 Fkrp Dgcr2 Ube2m Atraid Erhrt-ps Klhdc3 Atp5mj Snrpd3 Cox4i1 Akt2 Xpnpep1 Amfr Sidt2 Gm10039 Grk2 B430305J03Rik Smpd1 Smim7 Eef1akmt1
Trappc3 Mrps14 Trappc2l Zdhhc7 Rgmb Tor1a Gm29609 Tyrobp Mrip-ps Gsk3a Axin1 Entpd7 Ndufb3 Polr2c Sema6b Polr2g Pex5 Smyd2 Fbxw5 Clta Hint1 Icmt Capn10 Cox7a2 Ergic3
Prkaca Selenof Mcrs1 Ppp1ca Sdhb Tm9sf1 Snx17 Chmp1a Ndufb11 Cox5b Pdcd2l Entpd4 Gm10254 Pdcd6 Gm10288 Ormdl2 Actr1a Hsf1 Cops7a Med28 Rabl2 Cops6 Mau2 Grpel1 Mif4gd
Mtch1 Sf3b6 Yif1a Sdf4 Timm10 Ei24 Det1 Cpne2 Traf2 Lsm8 Poldip2 Gm1866 Actr1b Tmem14c Diablo Gm14845 Ppp4c Dynlt1f Tmem222 Gm14494 Psma7 Ndufb9 Ebpl Dcaf12 Slc66a2
Ncaph2 Ubl7 Ubl4a Ptpa Alg1 Rapgef1 Gm7887 Cdc42se1 E2f4 Pfn1 Ube2s Pex19 Washc3 Cdk4 Sbf1 Cox5a Senp3 Gm10123 Prkag1 Snrpd2 Clptm1l Pigt Mrpl10 Tmem17 Ndufb6
Ube2a Brf2 S100a1 Gm7335 Trappc10 Cd300lb Naa12 Akt1 Arhgap9 Chchd1 Rbx1 Nelfb Slc25a26 Gm7488 Emd Csk Gtf2h5 Gm15429 Chmp7 Lamtor2 Chid1 Gm4366 Ttc5 Gm5616 Man1b1
Ip6k1 Reep5 Lgals1 Gusb Mrpl23-ps1 Ten1 Calm3 Med31 Scamp4 Unc50 Pomgnt1 Sema4a Slc10a3 Ykt6 Wbp1l Dynlt1a Cyc1 Sdhc Akt2-ps Bap1 Atp6v0e S100a4 Traf7 Phpt1 Tax1bp3
Mcat Slc25a11 Gm5776 Spi1 Ndufb4c Rce1 Eif5a Nfs1 Slc35e1 Atp5mg Snx11 Cant1 Commd2 Sdhaf4 Fibp Ube2g2 Map3k3 Cyb5a Tomm22 Mrps18a Otub1 Eipr1 Clptm1 Ppm1f Spcs1
Atp5mf Ppp1ccb Msrb1 Pet100 Carm1 Alg3 Mrps21 Gm13991 Limd1 Ipo13 Ube3b Nop10 Erh Ldaf1 Neurl4 Ubiad1 Sdf2 Ppia Atp5if1 Nubp1 Chtf8 Bloc1s1 Uqcrh Ndufs5 Cyb561a3
Gm8203 Dtnbp1 Cox6b1 Eif1b Coxfa4 Plbd2 Nprl3 Dcaf11 Sumo3 Ddost Atg4b Tbcb S100a6 Arpc4 Crip1 Ap2m1-ps Ddx41 Unc119b Tmem128 S2bpcox16 Wdr83os Trub2 Ndufb8 Srrd Sec22a

Gene set: Expands Lysosome Size Phagocyte GSE136470 1
Study: GSE136470
